Organism: Homo sapiens
Source: Enrichr library LINCS L1000 Chem Pert
Set type: genes differentially expressed after treatment with a drug or compound
Resource: https://clue.io/

Up-regulated or higher (178):
A2M, ABCA8, ABCC4, ACP3, ADIRF, ALDH5A1, AMPD3, ANXA1, AOX1, APOD, APPBP2, ASAH1, ATMIN, ATP2C1, AZGP1, BASP1, BCAM, BHLHE41, BNIP3L, BSG, BTF3, C1QA, C1QB, CAMLG, CAST,
CCNG1, CCNG2, CD163, CDIPT, CDK19, CDK7, CDKN1B, CFB, CHI3L1, CREBL2, CRYBG1, CSNK2A2, CTSF, CX3CL1, DCN, DIAPH2, DPP4, DUSP4, EIF2D, EIF4B, ELOVL4, ENO2, ENPP2, ERBB3, ETHE1,
FABP4, FKBP1B, FMOD, FNBP1, FOXN3, FOXO4, FXR1, FZD7, GABARAPL1, GHR, GJA1, GNA15, GOLGA8A, GOLGA8B, GOLGA8H, GPX4, GRB7, GRN, GSPT2, H2BC5, HBP1, HEATR1, HEBP2, HSD17B11, ID4,
IDS, IGBP1, IGFBP2, IGFBP3, IGFBP6, IMPDH2, INSR, IRS1, IRS2, ITGB4, ITM2B, JAG1, KCNMA1, KIF13B, KIZ, KLK2, KLK3, KLK5, LAMB2, LAMP2, LAPTM5, LEPR, LETMD1, LGALS3BP, LGALS8,
LRP10, LXN, MAFF, MATN2, MLPH, MME, MYC, N4BP2L1, NDRG1, NFKBIA, NOP53, NT5E, OSBPL10, PAWR, PCBP2, PDGFD, PDZD2, PLAT, PLBD1, PLEKHA5, PLIN2, PLPP1, PNMA2, POLD4, POLR1D,
PTEN, PTGIS, PTN, PTPRZ1, QARS, RAB13, RAB4A, RAPGEF2, RARRES2, RBPJ, RBPMS, RNASE1, RNASET2, RPL31, RPL36, S100A13, SAT1, SELENOP, SEMA3C, SEMA4C, SEMA6A, SERPINB3, SERPINB4, SERPINE1, SLC25A6,
SLC4A4, SMYD2, SOD2, SORBS1, SPATA20, SPDEF, ST13, STON1, SYF2, SYNJ2, TFPI2, TIMM9, TIMP3, TLE1, TNFSF10, TNS3, TOMM20, TPP1, TSPAN1, VAT1, VPS13B, VPS51, WAC, WDR45, WNK1,
ZMIZ1, ZNF277, ZNF91

Down-regulated or lower (159):
AK1, APOBEC3B, ASF1B, ASNS, ATAD2, ATF5, BACE2, BAG3, BARD1, BIRC5, BRCA1, BUB1, CCNA2, CCNB2, CCND2, CDC20, CDC25A, CDC42, CDC45, CDC6, CDC7, CDCA3, CDCA4, CDK1, CDK2,
CDKN3, CENPF, CENPM, CENPU, CEP55, CHEK2, CIT, CKAP4, CKS1B, CKS2, COQ2, CSE1L, DDIT4, DIO1, DTL, EBP, EIF4EBP1, EIF4G1, ELOVL6, EXO1, EZH2, FANCI, FEN1, FOXM1, GARS1,
GBP1, GINS1, GINS2, GINS4, GTSE1, H2AX, HAT1, HMMR, IARS1, IDI1, IFI44, IGKC, IGL, INPP4B, JPT1, KIF18B, KIF20A, LIG1, LIPG, LMNB1, LMO4, LRRC59, LSM4, MAD2L1, MALL,
MARS1, MCM10, MCM2, MCM3, MCM4, MCM5, MCM6, MCM7, MELK, MGP, MKI67, MTHFD2, MYBL2, MYCBP, NCAPG2, NCAPH, NEK2, NELL2, NEMP1, NFIB, NQO1, NRGN, NTRK2, NUP205, NUSAP1,
ODC1, OIP5, OLFM1, ORC6, PARP2, PBK, PCK2, PCLAF, PCNA, PDIA4, PHGDH, PIMREG, PLK1, PNP, POLA2, POLE2, PRC1, PSAT1, PTTG1, PYCR1, RAB11FIP1, RAD51, RFC3, RFC4, RFC5,
RMI1, RNASEH2A, RPL39L, RRM2, RUVBL1, SDF2L1, SERPINA6, SHCBP1, SNAP25, SPAG5, SPC25, SQLE, SRSF7, STC2, STMN1, SUV39H1, TACC3, TDP1, TIMELESS, TK1, TMEM97, TMPO, TOP2A, TPX2, TRA2B,
TRIP13, TUBG1, TYMS, UBE2C, UBE2S, UGT2B28, VRK1, WARS1, ZWINT

Gene set: LJP006 LNCAP 24H-GSK-2126458-1.11
